Celecoxib_HS-578T
Homo sapiens, Harmonizome dataset Tahoe Therapeutics Tahoe 100M Perturbation Atlas

Celecoxib perturbation in HS-578T cell line (Tahoe Therapeutics)

Set type: drug perturbation
Association: gene-drug perturbation associations by differential expression of gene following drug perturbation
Measurement: gene expression by RNA-seq

Increased expression (100):
NDRG1 CXCL8 KCNMA1 VEGFA TRIO SPOCK1 HSP90B1 GBE1 CADM1 MT2A HSP90AB1 HIVEP2 HSP90AA1 ENO1 JARID2 CDH13 PLOD2 FNDC3B RPS8 NPM1 HILPDA RBMS3 NAV2 RPS12 B2M
NALF1 RPS6 ESYT2 S100A9 P4HB EGFR PDIA6 RPS3 MYO10 NAMPT RUNX1 BHLHE40 ITGA2 RPS19 SQSTM1 P4HA1 PGM3 RPL37A ADM BNIP3L UBR5 SOD2 TGFBI FMNL2 ZSWIM6
POTEF DDIT4 EEF2 PDIA3 NAP1L1 ZNF292 PTPRM ANXA1 ADAM17 NFE2L1 YBX1 FAM219A RPLP2 PKM TNIP1 PPP1R15A PTPN14 UBA6 TNS1 DOCK7 ARRDC3 IL6 HYOU1 IER3 KTN1
PDE10A BRD4 EEF1A1 MSN ENO2 FGFR1 HIP1 PTMA RPL36 MYO1B RPL7 BBX BNIP3 EFNA5 RPS2 QKI FAM120A HERPUD1 CAMTA1 GYS1 ASAP1 ASPH TNFAIP3 IFI6 CA12

Decreased expression (100):
- FN1 (fibronectin 1)
- COL1A1 (collagen type I alpha 1 chain)
- EXT1 (exostosin glycosyltransferase 1)
- VIM (vimentin)
- COL1A2 (collagen type I alpha 2 chain)
- HMGA2 (high mobility group AT-hook 2)
- GLIS3 (GLIS family zinc finger 3)
- LOX (lysyl oxidase)
- ZBTB20 (zinc finger and BTB domain containing 20)
- GAPDH (glyceraldehyde-3-phosphate dehydrogenase)
- TM4SF1 (transmembrane 4 L six family member 1)
- PSD3 (pleckstrin and Sec7 domain containing 3)
- FBN1 (fibrillin 1)
- NKAIN3 (sodium/potassium transporting ATPase interacting 3)
- WWTR1 (WW domain containing transcription regulator 1)
- PALLD (palladin, cytoskeletal associated protein)
- VCL (vinculin)
- COL6A3 (collagen type VI alpha 3 chain)
- DPYD (dihydropyrimidine dehydrogenase)
- MICAL2 (microtubule associated monooxygenase, calponin and LIM domain containing 2)
- OSMR (oncostatin M receptor)
- SEMA5A (semaphorin 5A)
- TFPI (tissue factor pathway inhibitor)
- TRPS1 (transcriptional repressor GATA binding 1)
- CD44 (CD44 molecule (IN blood group))
- PDLIM5 (PDZ and LIM domain 5)
- MBNL1 (muscleblind like splicing regulator 1)
- LAMC1 (laminin subunit gamma 1)
- DPYSL3 (dihydropyrimidinase like 3)
- VPS13B (vacuolar protein sorting 13 homolog B)
- RRBP1 (ribosome binding protein 1)
- RAD21 (RAD21 cohesin complex component)
- PIEZO2 (piezo type mechanosensitive ion channel component 2)
- EGR1 (early growth response 1)
- ITGA5 (integrin subunit alpha 5)
- RSU1 (Ras suppressor protein 1)
- ACTG1 (actin gamma 1)
- TPM4 (tropomyosin 4)
- LTBP1 (latent transforming growth factor beta binding protein 1)
- ANXA2 (annexin A2)
- TIMP3 (TIMP metallopeptidase inhibitor 3)
- GNB1 (G protein subunit beta 1)
- COPB2 (coat protein complex I subunit beta 2)
- MT1X (metallothionein 1X)
- ANKRD28 (ankyrin repeat domain 28)
- MAP1B (microtubule associated protein 1B)
- LOC112694756 (uncharaterized LOC112694756)
- RIGI (RNA sensor RIG-I)
- RFX8 (regulatory factor X8)
- CAVIN1 (caveolae associated protein 1)
- VCAN (versican)
- EBF1 (EBF transcription factor 1)
- NREP (neuronal regeneration related protein)
- CALD1 (caldesmon 1)
- SPAG9 (sperm associated antigen 9)
- JAK2 (Janus kinase 2)
- IQCJ-SCHIP1 (IQCJ-SCHIP1 readthrough)
- KLF7 (KLF transcription factor 7)
- ITGA3 (integrin subunit alpha 3)
- ATM (ATM serine/threonine kinase)
- GSK3B (glycogen synthase kinase 3 beta)
- COL4A2 (collagen type IV alpha 2 chain)
- ERBIN (erbb2 interacting protein)
- P4HA2 (prolyl 4-hydroxylase subunit alpha 2)
- RFTN1 (raftlin, lipid raft linker 1)
- FRMD4A (FERM domain containing 4A)
- KLF6 (KLF transcription factor 6)
- HDLBP (high density lipoprotein binding protein)
- LMAN1 (lectin, mannose binding 1)
- PARP14 (poly(ADP-ribose) polymerase family member 14)
- CALU (calumenin)
- PALM2AKAP2 (PALM2 and AKAP2 fusion)
- FKBP10 (FKBP prolyl isomerase 10)
- ARF1 (ARF GTPase 1)
- ERRFI1 (ERBB receptor feedback inhibitor 1)
- BZW1 (basic leucine zipper and W2 domains 1)
- TPM1 (tropomyosin 1)
- AK1 (adenylate kinase 1)
- POSTN (periostin)
- SLC7A2 (solute carrier family 7 member 2)
- TENM1 (teneurin transmembrane protein 1)
- ARPC2 (actin related protein 2/3 complex subunit 2)
- TPT1 (tumor protein, translationally-controlled 1)
- IGFBP3 (insulin like growth factor binding protein 3)
- RSRC1 (arginine and serine rich coiled-coil 1)
- AHNAK (AHNAK nucleoprotein)
- PJA2 (praja ring finger ubiquitin ligase 2)
- ADAMTS12 (ADAM metallopeptidase with thrombospondin type 1 motif 12)
- FAM20C (FAM20C golgi associated secretory pathway kinase)
- ARFGEF2 (ARF guanine nucleotide exchange factor 2)
- ARL6IP1 (ARL6 interacting reticulophagy regulator 1)
- PHLDB2 (pleckstrin homology like domain family B member 2)
- FHL2 (four and a half LIM domains 2)
- SMYD3 (SET and MYND domain containing 3)
- TTC17 (tetratricopeptide repeat domain 17)
- ICAM1 (intercellular adhesion molecule 1)
- SLC30A7 (solute carrier family 30 member 7)
- ZNF644 (zinc finger protein 644)
- CSGALNACT1 (chondroitin sulfate N-acetylgalactosaminyltransferase 1)
- NF1 (neurofibromin 1)
